Gene set: AP3D1
Organism: Homo sapiens
Source: Harmonizome dataset CM4AI KOLF21J CRISPRi Gene Perturbation Atlas
Set type: gene perturbation
Association: gene-gene perturbation associations by differential expression of gene A following perturbation of gene B
Measurement: gene expression by RNA-seq
adaptor-related protein complex 3, delta 1 subunit. The protein encoded by this gene is a subunit of the AP3 adaptor-like complex, which is not clathrin-associated, but is associated with the golgi region, as well as more peripheral structures. The AP-3 complex facilitates the budding of vesicles from the golgi membrane, and may be directly involved in trafficking to lysosomes. This subunit is implicated in intracellular biogenesis and trafficking of pigment granules, and possibly platelet dense granules and neurotransmitter vesicles. Alternatively spliced transcript variants encoding different isoforms have been found for this gene. [provided by RefSeq, Sep 2011] (NCBI Entrez Gene Database, 8943)

Increased expression (283):
SLC5A1, CLEC19A, C8orf48, GSTM5, PERM1, GJB3, LYVE1, PLCH2, OLFM4, NEU4, C12orf71, SPRR1B, FMN1, OTUD6A, AZGP1, PDRG1, TREM2, USP26, SACK1A, GPR55, OR52H1, SCN2B, KNG1, PRELP, TEX13B,
UGT1A7, MILR1, PKP1, PNMA5, THRSP, CACNG1, DIO3, VSX1, PRDM16, CPLX3, SYNGR1, TPPP, ITIH2, NMUR2, SLC22A7, CYP4A22, SLC10A7, ERAP2, HRG, B3GNT6, PTK6, RPL3L, GMFG, TMEM217, SMIM5,
CELA1, RLN3, PRSS36, NPIPA7, NPIPA8, HBB, CRYGB, CRYGA, MANEAL, SOST, CSNK2A2IP, MPIG6B, WDR97, SPATA46, JAML, CALHM5, MINAR2, CCDC9B, YIPF7, AVPR1B, TYROBP, CLDN16, ALX4, VN1R1, H2BC3,
CATSPERZ, CIMIP1, CIMIP4, SPEGNB, PRR20G, IFT70A, NPIPA6, LOC124903233, H3C13, MYMK, CFAP107, H2BW2, PPDPFL, FNDC11, SPI1, KRT80, DAO, INO80C, C1orf87, GGT5, ATP13A5, TBX20, NDRG1, CFHR3, GJA9,
COL20A1, SELPLG, CSRP3, NAPSA, MAG, SLC45A2, FOXN4, SMLR1, DOK4, FCMR, ZNF705A, MS4A5, CCDC42, PNPLA1, VCX3B, PGA5, CLDN22, GJD4, SPDYE16, PARP3, ERICH3, CLEC4G, CYS1, TRIM50, GABRR3,
AGXT2, P2RY10, TAT, LYL1, ZCCHC12, P2RX1, EGR3, HKDC1, PKDREJ, TPSB2, KCNA6, LCNL1, LCT, TESPA1, SERPINB11, HHATL, VNN1, CXCR6, SLC7A9, UGT2B17, WFDC5, TSEN54, KLK6, SVOP, LGALS12,
CAPSL, GPR146, PLA2G2C, KCNA5, ELAC2, ARHGAP40, CEND1, CNGB1, DRC7, TEX26, OR13G1, MYLK2, PLCD4, UTS2B, CHIT1, PRR35, CEL, LY96, TG, AMN, GDPD3, PRH2, PENK, HSD11B1, MB,
FGF10, MNX1, NRGN, NLRP6, GALP, ECM1, AOC1, SPNS3, LYZL4, LPAR5, LIMS3, THEM6, CHRFAM7A, ABCD2, ABCA10, POU3F3, EPO, PIK3C2G, ISLR2, RORC, HOXB1, NR2F2, OR9Q1, FGF16, GP1BA,
EBF2, CD36, OLR1, KRT14, APOD, RAP1A, DGKB, STAT3, CD151, UQCRB, ZNF577, KIAA2012, DISP2, TULP2, NBPF8, FCRL5, SNTB2, CDC14B, ZNF660-ZNF197, NACA, SCRN2, TMSB4X, AGTRAP, FNDC10, NLRX1,
RPS23, SOX5, CPNE8-AS1, EPDR1, ZNF783, NIPAL1, RPLP0, RHOG, ELOVL2, BHMT, LAMP3, TMEM178B, ZNF169, GET3, ZNF335, BEND5, CXCL3, MTM1, ZMYM6, NCOA1, EMD, EMC7, FTL, POLR2J, MTCH2,
WIZ, HSD11B2, NDUFS5, SNRPB, HAGH, SARS1, COA4, POLR2F, SLC24A4, HSP90AB1, FICD, S100A11, IRAK4, SERPINH1, NUDT6, SATL1, HLA-A, RPS27, RBBP9, TCIRG1, MBD6, ZNG1F, SPATC1L, MBIP, RTL8B,
TBC1D2, SDHAF2, PLAAT3, LDB2, SECISBP2L, UBALD2, DIP2C, GAREM2

Decreased expression (129):
- MOB3A (MOB kinase activator 3A)
- CRH (corticotropin releasing hormone)
- OR6A2 (olfactory receptor family 6 subfamily A member 2)
- STX5 (syntaxin 5)
- GMNC (geminin coiled-coil domain containing)
- ANO3 (anoctamin 3)
- LRRC66 (leucine rich repeat containing 66)
- OAF (out at first homolog)
- MRPL27 (mitochondrial ribosomal protein L27)
- IL18R1 (interleukin 18 receptor 1)
- FGF4 (fibroblast growth factor 4)
- ELMOD2 (ELMO domain containing 2)
- AZU1 (azurocidin 1)
- SLC2A5 (solute carrier family 2 member 5)
- POM121L2 (POM121 transmembrane nucleoporin like 2)
- ANKRD7 (ankyrin repeat domain 7)
- ABCA9 (ATP binding cassette subfamily A member 9)
- XCL1 (X-C motif chemokine ligand 1)
- CGREF1 (cell growth regulator with EF-hand domain 1)
- MTMR8 (myotubularin related protein 8)
- UTS2 (urotensin 2)
- DLK1 (delta like non-canonical Notch ligand 1)
- CPED1 (cadherin like and PC-esterase domain containing 1)
- FAM153A (family with sequence similarity 153 member A)
- SLC22A14 (solute carrier family 22 member 14)
- ALDH7A1 (aldehyde dehydrogenase 7 family member A1)
- PABPC1L2B (poly(A) binding protein cytoplasmic 1 like 2B)
- ACTG2 (actin gamma 2, smooth muscle)
- BSND (barttin CLCNK type accessory subunit beta)
- ZEB2 (zinc finger E-box binding homeobox 2)
- BTLA (B and T lymphocyte associated)
- AIMP1 (aminoacyl tRNA synthetase complex interacting multifunctional protein 1)
- BGLAP (bone gamma-carboxyglutamate protein)
- MAPK8IP1 (mitogen-activated protein kinase 8 interacting protein 1)
- C2orf80 (chromosome 2 open reading frame 80)
- MXRA5 (matrix remodeling associated 5)
- GRIN1 (glutamate ionotropic receptor NMDA type subunit 1)
- RNF112 (ring finger protein 112)
- CTNNA1 (catenin alpha 1)
- CSTA (cystatin A)
- LRP3 (LDL receptor related protein 3)
- GPAT3 (glycerol-3-phosphate acyltransferase 3)
- SPINK9 (serine peptidase inhibitor Kazal type 9)
- CCER2 (coiled-coil glutamate rich protein 2)
- ADCY6 (adenylate cyclase 6)
- MCF2 (MCF.2 cell line derived transforming sequence)
- ALOX15B (arachidonate 15-lipoxygenase type B)
- GDPGP1 (GDP-D-glucose phosphorylase 1)
- AQP5 (aquaporin 5)
- CASP8AP2 (caspase 8 associated protein 2)
- DNAH6 (dynein axonemal heavy chain 6)
- ADAP2 (ArfGAP with dual PH domains 2)
- NPIPB11 (nuclear pore complex interacting protein family member B11)
- TOB2 (transducer of ERBB2, 2)
- SART3 (spliceosome associated factor 3, U4/U6 recycling protein)
- GFRA3 (GDNF family receptor alpha 3)
- CDC27 (cell division cycle 27)
- FAM24B (family with sequence similarity 24 member B)
- PINX1 (PIN2 (TERF1) interacting telomerase inhibitor 1)
- PCYT1B (phosphate cytidylyltransferase 1B, choline)
- DLGAP5 (DLG associated protein 5)
- GLIS1 (GLIS family zinc finger 1)
- ADAM21 (ADAM metallopeptidase domain 21)
- DERL3 (derlin 3)
- RABGAP1L (RAB GTPase activating protein 1 like)
- NKRF (NFKB repressing factor)
- NF2 (NF2, moesin-ezrin-radixin like (MERLIN) tumor suppressor)
- AP3D1 (adaptor related protein complex 3 subunit delta 1)
- PPFIBP2 (PPFIB scaffold protein 2)
- TANC2 (tetratricopeptide repeat, ankyrin repeat and coiled-coil containing 2)
- KDM7A (lysine demethylase 7A)
- PLK2 (polo like kinase 2)
- SLC39A11 (solute carrier family 39 member 11)
- KPNA6 (karyopherin subunit alpha 6)
- PPARD (peroxisome proliferator activated receptor delta)
- ADGRA3 (adhesion G protein-coupled receptor A3)
- LDB1 (LIM domain binding 1)
- ZNF609 (zinc finger protein 609)
- GOLGA7 (golgin A7)
- TNFRSF10C (TNF receptor superfamily member 10c)
- PRSS3 (serine protease 3)
- PWWP3A (PWWP domain containing 3A, DNA repair factor)
- EQTN (equatorin)
- CASP9 (caspase 9)
- EXPH5 (exophilin 5)
- WDTC1 (WD and tetratricopeptide repeats 1)
- TLE2 (TLE family member 2, transcriptional corepressor)
- POMGNT1 (protein O-linked mannose N-acetylglucosaminyltransferase 1 (beta 1,2-))
- PNO1 (partner of NOB1 homolog)
- CTBP1 (C-terminal binding protein 1)
- MGA (MAX dimerization protein MGA)
- BTBD10 (BTB domain containing 10)
- TRAM2 (translocation associated membrane protein 2)
- FHL2 (four and a half LIM domains 2)
- ARMCX5 (armadillo repeat containing X-linked 5)
- ZNF236 (zinc finger protein 236)
- SP140 (SP140 nuclear body protein)
- CCDC62 (coiled-coil domain containing 62)
- MYORG (myogenesis regulating glycosidase)
- SCLY (selenocysteine lyase)
- WDR5B (WD repeat domain 5B)
- S1PR5 (sphingosine-1-phosphate receptor 5)
- ZNF623 (zinc finger protein 623)
- BACH1 (BTB domain and CNC homolog 1)
- SHC3 (SHC adaptor protein 3)
- CALM1 (calmodulin 1)
- TMEM127 (transmembrane protein 127)
- WDR49 (WD repeat domain 49)
- FAM13B (family with sequence similarity 13 member B)
- POLR3GL (RNA polymerase III subunit GL)
- CLC (Charcot-Leyden crystal galectin)
- SLC9A1 (solute carrier family 9 member A1)
- ARHGAP27 (Rho GTPase activating protein 27)
- SPATS2 (spermatogenesis associated serine rich 2)
- CALCRL (calcitonin receptor like receptor)
- PCNX2 (pecanex 2)
- BBS7 (Bardet-Biedl syndrome 7)
- CPAMD8 (C3 and PZP like alpha-2-macroglobulin domain containing 8)
- ATP13A2 (ATPase cation transporting 13A2)
- TOMM6 (translocase of outer mitochondrial membrane 6)
- PRKAB2 (protein kinase AMP-activated non-catalytic subunit beta 2)
- PIK3CD (phosphatidylinositol-4,5-bisphosphate 3-kinase catalytic subunit delta)
- OPLAH (5-oxoprolinase, ATP-hydrolysing)
- PITPNM2 (phosphatidylinositol transfer protein membrane associated 2)
- GOLGA8B (golgin A8 family member B)
- NDUFAF3 (NADH:ubiquinone oxidoreductase complex assembly factor 3)
- TNFRSF21 (TNF receptor superfamily member 21)
- LRRC8B (leucine rich repeat containing 8 VRAC subunit B)
- ATP5ME (ATP synthase membrane subunit e)
